Organism: Homo sapiens
Source: Harmonizome dataset Tahoe Therapeutics Tahoe 100M Perturbation Atlas
Set type: drug perturbation
Association: gene-drug perturbation associations by differential expression of gene following drug perturbation
Measurement: gene expression by RNA-seq

Increased expression (100):
FN1, IGFBP3, VCAN, EEF2, P4HA1, COL6A3, PLOD2, GLIS3, SOD2, SERPINE1, VIM, PGK1, CADM1, PDE10A, AKT3, ANXA2, KCNMA1, SCD, LDHA, KDM3A, PABPC1, ATP13A3, CDK19, FNIP1, PHF21A,
DIAPH2, RND3, MACF1, SFTPA2, ATXN1, HELZ, EDIL3, HSP90AB1, IQCJ-SCHIP1, ZCCHC7, PTPRK, MXI1, ANKS1B, MAP4, CANX, EHBP1, FRMPD4, MBNL1, ANXA1, HUWE1, AKAP12, ZMYND8, ANKRD28, NHS, CCBE1,
RAI14, SPARC, GRIN2A, IGF2BP3, ZFAND3, OGA, KIF13A, ATRX, USP34, MORF4L2, ABCA1, BBX, PCBP2, THOC2, CSDE1, P4HA2, SPOCK1, JUN, PTK2, STAG2, NFATC2, UBE2E2, AKAP13, NPEPPS, DST,
NF1, CDH13, RBMS3, MLLT10, GOLGB1, SUPT3H, WAC, HMGA2, FBXO32, AFF3, KDM5B, PICALM, IQGAP1, APLP2, SDCBP, USP9X, RBPJ, EGLN1, ANKIB1, FNBP4, ARID1B, LRRC7, AFF4, SNX3, ZNF451

Decreased expression (100):
GAPDH, DCBLD2, MT2A, HLA-B, FTL, NAMPT, STAT1, VCL, TMSB10, RPS12, RPLP2, RPS6, RPL23, RPS2, KYNU, RPL37A, IER3, RPS8, MYH9, RPLP1, PTMA, HNRNPA2B1, RPL9, TPT1, HSP90AA1,
ANKRD12, RPL19, RPS24, ITGB1, IGFBP7, IFITM3, IFI6, ELL2, RPL26, RPL35, RPS25, RPL36, PHLDB2, NAV2, GBE1, RTN4, LOC112694756, RPL38, RPS19, RPL35A, RPS27A, RPL36A, HIF1A, MARCKS, RPS23,
S100A9, PALLD, RPS10, ICAM1, PITPNC1, ATP2B1, RPS29, CTNNB1, C3, RPL31, RPL11, RPL27A, B2M, FNDC3B, RPL34, BCAR3, OSMR, RPL27, GALNT2, IFIT3, RPS21, PLPP3, RPS14, NFE2L2, RPL37,
DUSP5, NABP1, CALD1, B4GALT5, RPS13, CD44, NT5E, GFPT2, EPAS1, ZSWIM6, ANKRD1, ACTN1, RPL8, SYAP1, FLOT1, ARHGAP5, PTP4A1, SPAG9, IFITM1, RPL28, RPL12, RPL17-C18orf32, STAT3, TFPI, SPSB1

Gene set: Perindopril (erbumine)_SNU-423
Perindopril (erbumine) perturbation in SNU-423 cell line (Tahoe Therapeutics)
